BE-73-EJ14_0.01uM
Homo sapiens, Harmonizome dataset NIBR DRUG-seq U2OS MoA Box Gene Expression Profiles

Dose=0.01uM (Novartis)

Set type: drug perturbation
Association: gene-drug perturbation associations by differential expression of gene following drug perturbation
Measurement: gene expression by RNA-seq

Increased expression (1):
DDB2

Decreased expression (2):
- ZNF740 (zinc finger protein 740)
- CUTA (cutA divalent cation tolerance homolog)
